# BRD-A24396574_celastrol_LNCAP_24_h_1.11_um

Organism: Homo sapiens
Source: Harmonizome dataset LINCS L1000 CMAP Signatures of Differentially Expressed Genes for Small Molecules
Set type: small molecule perturbation
Association: gene-small molecule associations by differential expression of gene following small molecule perturbation
Measurement: gene expression by L1000 assay

Increased expression (117):
- 1060P11.3
- ABCB6 (ATP binding cassette subfamily B member 6 (LAN blood group))
- ABHD4 (abhydrolase domain containing 4, N-acyl phospholipase B)
- ADM (adrenomedullin)
- AIF1 (allograft inflammatory factor 1)
- AKR1C1 (aldo-keto reductase family 1 member C1)
- AKR1C2 (aldo-keto reductase family 1 member C2)
- AKR1C3 (aldo-keto reductase family 1 member C3)
- ALAS1 (5'-aminolevulinate synthase 1)
- ALCAM (activated leukocyte cell adhesion molecule)
- ALDH3A2 (aldehyde dehydrogenase 3 family member A2)
- ALDOC (aldolase, fructose-bisphosphate C)
- AMDHD2 (amidohydrolase domain containing 2)
- ANGPT2 (angiopoietin 2)
- BAMBI (BMP and activin membrane bound inhibitor)
- BASP1 (brain abundant membrane attached signal protein 1)
- BEX1 (brain expressed X-linked 1)
- BEX3 (brain expressed X-linked 3)
- BLVRB (biliverdin reductase B)
- BNIP3L (BCL2 interacting protein 3 like)
- CBR3 (carbonyl reductase 3)
- CD55 (CD55 molecule (Cromer blood group))
- CD59 (CD59 molecule (CD59 blood group))
- CDKN1A (cyclin dependent kinase inhibitor 1A)
- CEBPB (CCAAT enhancer binding protein beta)
- CEMIP2 (cell migration inducing hyaluronidase 2)
- CITED2 (Cbp/p300 interacting transactivator with ED-rich tail 2)
- COXFA4L2 (cytochrome c oxidase hypoxia associated subunit FA4L2)
- CP (ceruloplasmin)
- CTSA (cathepsin A)
- CTSD (cathepsin D)
- CTTN (cortactin)
- ECM1 (extracellular matrix protein 1)
- EGF (epidermal growth factor)
- ELL2 (elongation factor for RNA polymerase II 2)
- ENO2 (enolase 2)
- EPHX1 (epoxide hydrolase 1)
- FTH1 (ferritin heavy chain 1)
- G6PD (glucose-6-phosphate dehydrogenase)
- GAB2 (GRB2 associated binding protein 2)
- GABARAPL1 (GABA type A receptor associated protein like 1)
- GCLC (glutamate-cysteine ligase catalytic subunit)
- GCLM (glutamate-cysteine ligase modifier subunit)
- GJA1 (gap junction protein alpha 1)
- GRB10 (growth factor receptor bound protein 10)
- GRN (granulin precursor)
- H1-2 (H1.2 linker histone, cluster member)
- H2AC6 (H2A clustered histone 6)
- H2BC12L (H2B clustered histone 12 like)
- H2BC21 (H2B clustered histone 21)
- H2BC4 (H2B clustered histone 4)
- H2BC5 (H2B clustered histone 5)
- H2BC8 (H2B clustered histone 8)
- HMOX1 (heme oxygenase 1)
- HSPA1A (heat shock protein family A (Hsp70) member 1A)
- HTATIP2 (HIV-1 Tat interactive protein 2)
- IDS (iduronate 2-sulfatase)
- IFI27 (interferon alpha inducible protein 27)
- IGFBP3 (insulin like growth factor binding protein 3)
- ITM2A (integral membrane protein 2A)
- KCNE4 (potassium voltage-gated channel subfamily E regulatory subunit 4)
- LAMP2 (lysosome associated membrane protein 2)
- LDB2 (LIM domain binding 2)
- LRP10 (LDL receptor related protein 10)
- LY96 (lymphocyte antigen 96)
- MAN1A1 (mannosidase alpha class 1A member 1)
- MAP7 (microtubule associated protein 7)
- ME1 (malic enzyme 1)
- MINDY1 (MINDY lysine 48 deubiquitinase 1)
- MIR22HG (MIR22 host gene)
- MUC1 (mucin 1, cell surface associated)
- MVP (major vault protein)
- NEAT1 (nuclear paraspeckle assembly transcript 1)
- NR0B1 (nuclear receptor subfamily 0 group B member 1)
- NRCAM (neuronal cell adhesion molecule)
- PNMA2 (PNMA family member 2)
- POLD4 (DNA polymerase delta 4, accessory subunit)
- PPFIA1 (PPFI scaffold protein A1)
- PRAF2 (PRA1 domain family member 2)
- PSMB8 (proteasome 20S subunit beta 8)
- PXDN (peroxidasin)
- RETREG1 (reticulophagy regulator 1)
- RIT1 (Ras like without CAAX 1)
- RNF167 (ring finger protein 167)
- RUNX3 (RUNX family transcription factor 3)
- SCD (stearoyl-CoA desaturase)
- SCNN1A (sodium channel epithelial 1 subunit alpha)
- SELENOP (selenoprotein P)
- SERINC3 (serine incorporator 3)
- SHC1 (SHC adaptor protein 1)
- SLC67A1 (solute carrier family 67 member 1)
- SLC7A11 (solute carrier family 7 member 11)
- SLC7A8 (solute carrier family 7 member 8)
- SLPI (secretory leukocyte peptidase inhibitor)
- SPINK2 (serine peptidase inhibitor Kazal type 2)
- SQSTM1 (sequestosome 1)
- SREBF1 (sterol regulatory element binding transcription factor 1)
- SST (somatostatin)
- STAB1 (stabilin 1)
- SULT1A1 (sulfotransferase family 1A member 1)
- SYT1 (synaptotagmin 1)
- TALDO1 (transaldolase 1)
- TENT5A (terminal nucleotidyltransferase 5A)
- TFE3 (transcription factor binding to IGHM enhancer 3)
- TFPI (tissue factor pathway inhibitor)
- TKT (transketolase)
- TLE1 (TLE family member 1, transcriptional corepressor)
- TMEM106B (transmembrane protein 106B)
- TNFRSF21 (TNF receptor superfamily member 21)
- TPP1 (tripeptidyl peptidase 1)
- TUBA4A (tubulin alpha 4a)
- TWF2 (twinfilin actin binding protein 2)
- TXNRD1 (thioredoxin reductase 1)
- UCHL1 (ubiquitin C-terminal hydrolase L1)
- VEGFA (vascular endothelial growth factor A)
- WIPI1 (WD repeat domain, phosphoinositide interacting 1)
- ZFAND5 (zinc finger AN1-type containing 5)

Decreased expression (150):
DSCC1 BUB1 HSPA8 DBF4 TMSB15A LMNB1 PLAC8 MCM4 MELK RFC3 EFEMP1 ZWINT MCM10 ZBTB18 PRC1 SKP2 GPM6B DACH1 TBC1D31 PBK SPDEF MXRA7 CCNE2 BUB1B PARP2
AURKB ACOT7 CDC6 TRIP13 LGALS1 MCM2 GTSE1 MAD2L1 HMGB2 UBE2C CDK1 CENPA ADGRG6 GINS2 CDK2 DDAH1 CCNB2 BPHL PLAT PTTG1 DPT TYMS GINS1 TOP2A ADRB2
PBX3 SLC25A15 STMN1 SYNM MYH11 NDC80 MGP HAT1 ASF1B DKK1 KCTD12 FOXM1 PRR15L NBL1 MCM7 RACGAP1 FBLN1 HMMR NEMP1 DCN RRM2 TPX2 MEX3D TARP NCAPD3
WASHC4 DLGAP5 DEPTOR SFRP4 SPC25 RFC2 KIF11 KIF15 HMGB1 CCNA2 PA2G4 AUTS2 KIF18B BIRC5 PCLAF FHL1 ASPM PLAUR CENPU PLK4 MKI67 CHEK2 GABRP CDC45 NEK2
MYBL1 RAD51AP1 IL17RB RNASEH2A TMPO CENPF VDAC1 ZWILCH HOMER2 KIF20A MARCKSL1 CEP55 FANCI CDC7 NREP DKK3 TPSAB1 NBN RANBP1 CHEK1 BRCA1 FEN1 TK1 MCM3 KIF4A
H2AX NR3C1 GPD1L ATAD2 CDC20 GMNN MCM6 IL7R DTL SPDL1 PLK1 MNS1 NCAPG PRKCA TNFSF10 NFIB S100A2 NUSAP1 SERPINF1 DUT DHFR SPRY2 CCL5 SAMHD1 LMNB2
